pyrazinamide mus musculus gpl6246 gse48027 chdir (part 4 of 4)
Mus musculus, Enrichr library Drug Perturbations from GEO 2014

Study: GSE48027
Set type: genes differentially expressed after treatment with a drug or compound
Resource: http://www.ncbi.nlm.nih.gov/geo/

Down-regulated or lower, continued:
Efna2, Lefty1, Marchf11, Mxra7, Pitx3, Sema6b, 5330432E05Rik, Ppip5k1, Capn11, Fastkd3, Nop9, Ccdc121, Or52a33, H1f6, Acot11, Fgf9, Tex19.1, Bcan, Slc12a6, Itgad, 4631405J19Rik, ORF61, Gulo, Duox2, Fez1,
Bmal1, Pgm5, Eqtn, Snx4, Tmem255b, Gpr83, Nalcn, Elapor2, Or52b1, Mlf1, Vipas39, Prkci, Clrn2, Lvrn, Tmem247, Mtcl2, Ghitm, Acad10, Rpap1, Cpsf2, Setd1a, Or4f59, Or4c10b, Hes7, Bsnd,
Rnls, Gkn1, Or7h8, Pard6a, H2-M1, Vkorc1l1, Mboat2, Slc35g1, Or1e25, Lrrc3b, Npffr1, Il18, Hfe, Ntng1, Aifm1, Zc3h4, 5031425E22Rik, Nr2e1, BC038268, Slc6a18, Or8u10, Nkiras1, Anxa6, Gpr149, Brd9,
Gsdmcl-ps, Rabl3, Enam, Ntrk3, Dmrtc1a, Vdac3, Gucy1b1, Or6b9, Gm14207, Mprip, Tfap2b, Mir409, Vmn1r200, Arhgef37, Krtap31-3, Amy2a4, Foxn3, Adam2, Cyp2b13, Ephb3, Mrm3, Mettl18, Plxnb1, Ywhae, Hsf5,
Fank1, Atp5mj, Or5p67, Pappa, Fam13c, 9130019P16Rik, A930011G23Rik, Vmn2r121, Or6c88, Pou3f3, Dnajb11, Gdpd2, Cdcp3, Fmod, Acot13, Fem1al, Dixdc1, Kcnh3, Prss12, Hps5, Apom, A630012P03Rik, Lypla2, Zeb1os1, Slc67a2,
Gm6994, Mrps5, Acad9, Pabpn1l, Kcnj6, Uvssa, Slc6a6, Tmem221, Tfb1m, Vsnl1, Asgr1, Tex47, Adhfe1, Npm1, Jun, Cyp11b1, Cpn1, 5830454E08Rik, Efs, Pla2r1, Wnt16, Nelfcd, Agt, Or55b3, Rps27a, Exoc7,
Flt4, Chmp3, Ppm1b, Myt1, Tuba8, Zfp553, Id1, Tspyl4, 1810009N02Rik, Bbs5, Malat1, Gmps, Lpin3, Dgke, Raf1, Cnot2, Mucl1, Pcdh19, Senp6, Zdhhc17, Uck1, Ushbp1, Ahi1, Vmo1, Gm10466,
Asb11, Arhgef25, Mxra8, Thbs3, Eif3c, Cavin1, Idi1, Tnfsf11, Cfap97, Vmn2r12, Or8b1, Pmaip1, Acp7, Apoc3, Cxxc4, Tex38, Chodl, Or2j3, Il23a, Or8d4, Fcgrt, Rcsd1, Mchr1, Zfp764, Slitrk3,
Klk1b4, Cdc42ep3, Alk, Tmlhe, Fabp6, Bpifa2, Rab5b, Chrna4, Ogn, Atp6v0e2, Lrch2, Nptx1, A530064D06RIK, Or52e8, BC048679, Nfix, Snrnp200, Serinc5, Drosha, Bdkrb2, Clrn1, Vmn1r220, Cmtm6, Efcab3, Pnpla1,
Camk1g, Gm1110, Or8b51, Wdpcp, Rad17, Commd1, Sgce, Ltb4r1, Cacng5, Pcdhb16, Fundc2b, Gm10789, Gm2568, Mirlet7b, Gm9959, Drd4, Mir152, Ly6g6f, Zfp641, Il11, Or2y1g, Syna, Pparg, St3gal5, Szt2,
Mrpl42, Tigd3, Nck2, Odad4, Fbxo8, Dppa5a, Dlg1, Zmat4, Med10, Osbp2, Or6ae1, Washc2, Vmn1r11, Pa2g4, Mindy4, Slc24a2, Agxt, Tmem248, Trpc5os, Nav1, Luc7l2, Gas2, Or13c7d, Myh11, Ldhd,
Tmprss11b, Slc15a5, Mcrip1, Nudt1, 4930519F09Rik, Fam114a1, Ankar, Cyp2ab1, Snap91, Ctif, 5730409K12Rik, Trim50, Fbxo4, Kcnj9, Ptpn11, Ceacam19, Mir431, Atp5me, Clec11a, Ado, Kif6, Ascl4, Nfx1, Rpl31, Irf2bpl,
Wtip, Cmtr1, Cntnap3, She, Hoxaas2, Lum, Bak1, Prpf4, Fras1, Or4f57, Or10d5, Akap8l, 4933412E24Rik, Septin7, Spire2, 4930449I24Rik, Tpp1, Vwce, Atp6v1b2, Fabp12, Pamr1, Stbd1, Or9i16, Aph1b, Dus2,
Rnf113a1, Cfap251, Flicr, Caap1, Pde12, Slc47a1, Coq10b, Siva1, Wdr19, Slc7a14, Or6d13, Clip1, Slc34a2, Noct, Qdpr, Pea15a, Pex19, 1700034E13Rik, Ubr2, Ttc3, Cib4, Gk2, Fen1, Chrnb3, Otop1,
Ptprn2, Wscd2, Myh7, 2310068J16Rik, Atxn7l3b, Pld6, Foxn2, Gm4787, Htr1a, Elavl4, Nkx1-2, D630023F18Rik, Dclre1a, Amh, C630004L07Rik, Rhox13, Or6c214, Amt, Lrrc32, Or2t47, As3mt, Krtap10-10, Kl, Nme4, Or2b4,
Lrrc20, Ilrun, Cyp2d37-ps, Ppp1r1c, A530021J07Rik, Trim11, Tmem132b, Ciart, Or6c75, Neurod2, Acad11, Ghr, Pld5, Zfp111, Pcdh11x, Rps19bp1, P4hb, Axin2, Or5an1, Acvr2b, Txlna, Chst13, Aacs, Trim36, Swsap1,
Aspa, Atp2b1, Morc4, Ctdspl2, Adam10, Zfp113, Dhx32, Hmg20b, Dennd6a, Htr1d, Chac1, Ppp1r9a, Tmem70, Apbb1, Dbh, Plxnb3, Adamts8, Cdc42ep1, Or5as1, Rps14, Tyw3, Gpr20, Mrps6, Or10a3b, Ankrd42,
9930014A18Rik, Gzmf, AI846148, Ensa, 2410004B18Rik, Chmp7, Mir326, BC003331, Wwox, Lrrtm2, AI836003, Supt6, Fam32a, Or8g24, Or9s13, Recql, Mfsd6l, Hsf4, S1pr4, Zfp317, Wipi2, Or4f14d, BC049730, Defa31, Pax9,
Vmn1r25, BC049688, Slc18a3, Tas2r109, Vmn1r197, Tceanc, Casp9, Sprr2d, R3hcc1l, Npy6r, Mir381, Prss41, Eepd1, Prss58, Taco1, Tshz2, Pemt, Ddx54, Or2p2, Fkbp1a-ps3, Or4a73, Spink5, Tmbim6, Slc36a2, Ahsa1,
Rapsn, Nodal, Epn3, E330012B07Rik, Pawr, Cd209d, Fam3b, Gckr, Or4c121, Cwh43, Serpini2, Adat3, Dkc1, Ccpg1, Fbxo31, Nlrx1, Gm5478, 4921504E06Rik, Sfrp4, Dpp3, Otud5, Pxn, Dlx5, Lmo3, Anxa10,
Kcnk7, Irf1, Slc6a7, Or7d9, Arhgap29, Klk14, Ets2, Slc39a8, Kcnk13, MIR193, Prss39, Kctd20, 1700006A11Rik, Amz1, Unc45b, Epdr1, Pax2, Hyal3, Or8k18, Bpifb6, Mlycd, Usp9x, Wdr4, En2, Mafk,
Pmp2, Tshr, Mettl28, Agtr2, Oprl1, Mug7-ps, Calhm1, Lamb2, Or4s2b, Polr3g, Eogt, Setd4, Fkbp11, 3000002C10Rik, Piwil4, Srms, Olfm1, Ppp1r12c, C1d, Mir489, Myt1l, Daw1, 2700046A07Rik, Eef1d, Dsc3,
Tesl1, Mmel1, Mir130b, Cldn5, Renbp, Or2ah1, Ostn, Castor1, Tmem229a, Cyth3, Defb22, Pkd2, Mkx, Gab1, Dgkg, Platr8, 4930515G13Rik, Ttc33, Eml2, Zmynd10, Trip6, Tesmin, Trh, Nrgn, Guk1,
Rcc2, Phf13, Tesk2, Chd2, Sapcd2, Nob1, Or5an9, Atrn, Camta1, Mkln1, Slc45a3, Svip, Gipr, Rabl6, Nid1, Ctsl, Tm7sf2, Or9g8, Frem2, Nipsnap1, FUT10, Kif3b, Zfp42, Myo6, Trpc7,
Fcrlb, Mmrn2, Tgfbrap1, Grifin, Mirlet7c-1, Fam199x, Phxr2, Etv1, Ercc8, Or14a258, Pts, Ffar3, Abca15, Gtpbp10, Mir92b, Ppnr, Or5ac24, Slitrk4, Rasl11b, Tmem71, Or6n1, Fmn2, Shld1, Ccdc61, Ptp4a3,
Frmpd2, Pnisr, Vsig10l, Hcrtr2, BC067074, Vmn1r188, Or5m3, Esyt3, Kif21a, Usp50, Gps1, Spns2, Rhox6, Fam162a, Slc38a9, Neu2, Xrra1, S100a14, Cyp2j5, Frs2, Ptgr1, Prkg2, Or5al6, Myl6b, Zfp640,
Dema1, Tm4sf1, Lsamp, Pramel51, Or2w6, Krt34, Ezr, Tmem270, Kank1, Oprd1, Try4, Abca6, Zmynd11, Lcn4, Cibar2, Nub1, Tbc1d10a, Smdt1, Col23a1, Cct7, Acbd4, Dusp21, Awat1, H1f3, Acer2,
Or8d1b, Tas1r1, Tcerg1, 4930503H13Rik, Vmn1r38, Bicdl2, Mir10b, Pcdh18, P2rx2, Spink8, Ppp2r1b, Gm10052, Ubr5, Tdo2, Igdcc3, Semg1, Obscn, Yes1, Usp17ld, Rfng, Dipk2a, Krtap16-1, Omt2b, Tead1, Sphkap,
Mis12, CML3, Plaur, Utp4, Mrgpra7, Vstm5, Tubb2a-ps2, Slc26a3, Vmn1r78, Ric3, Tmem41a, Sf3b2, Slc2a2, Tle1, Fam161b, Kctd7, Brd3, E330020D12Rik, Rpp14, Cdc34, Utf1, Htr5b, Camkv, Prdx6, Anks6,
Sult6b2, Gm14496, Trim9, Mir218-2, F830045P16Rik, Mettl9, Defa2, Ntsr2, Cnr1, Smarca5-ps, Bicd2, a, Zfp532, Psme3, Abcg8, Mmp28, Prl7d1, LOC100505199, Rc3h1, Or8i2, Plcxd3, Yjefn3, Or7d12-ps1, Mybbp1a, Pi16,
Zfp967, Vax2, Nos3, Col11a1, Spata2l, Epha7, Klf3, Rhoq, Or10ag56, Or6k8, Mxi1, Or8u3, Slco4c1, Csf3, Vps16, Rnf26, Zfp286, Dazap1, Hnrnpf, Zfp536, Emid1, Azin1, Smad7, Or5d47, BC035947,
Mir181c, Grem2, Msl3l2, Ddx6, H2bc21, Wfdc9, Apoh, Utp14b, Mir184, Sft2d1, S100b, Cacna1b, Ncbp1, Zfp617, Rnf8, Psmc3, Potefam3a, Fyb2, Ext2, Gjd3, Nfia, Pbx1, Or8j3, Stt3b, Eeig2,
Myh7b, Uqcrc1, Mir467b, Pex7, Trp53bp2, Or8b1b, Erich6, Cwc27, Mus81, Spmap2l, Mocs2, Crk, Dmrta1, Alms1-ps2, Ptgdr, Sema3b, Slc9b2, F630042J09Rik, Airn, Slc25a54, Eprs1, Stam, Rnaseh2c, Gm9777, Or5c1,
Or2y3, Gm4910, Snord115, Gm1070, Espn, Ddx3x, Prss22, Prdm8, Vipr2, Lrrc74a, Prss50, Klrh1, Dnaaf4, Zfp444, Bcl7c, Pde6b, Fhl1, Acbd3, Jrk, Pmm1, Mettl21a, Actr3, Tbx18, Tsks, Svs3a,
Vil1, Tent5b, Crabp2, Wdr20rt, Gm4894, Map6d1, Cops7a, Eif4a3l1, Vps13a, Grin2c, Spred2, Pafah1b2, Foxp2, Zgrf1, Copg2, Eif1ad, Scgb2b19, Stx7, Nrm, Or14a259, Mpz, Fzd10os, Leo1, Odad3, Kcmf1,
Tecrl, Nanp, Actrt1, Rbm4b, Sox8, Or4c15b, L3mbtl3, Aox3, Hdac11, Ido2, Mgat5b, Dcakd, Syngr3, Crxos, Cog3, Bbs2, 5930403N24Rik, Plscr1l1, Dbndd1, Zc3h14, Tlcd3b, Slbp, Ccdc121rt3, Fthl17f, Or5h19,
Ermp1, Nhlh2, Or51l4, Hmx2, Slc30a10, Bco1, Ethe1, Or8b12i, Abca4, C130026L21Rik, 1700018F24Rik, Cyp2j9, Lpcat1, Timp2, Gpr37, Asb4, AI118078, Ubr7, Scx, Awat2, Nthl1, Rbmxl2, Mir664, Prl7c1, Abhd15,
Gm16500, Vmn1r224, Wfdc5, Mir181a-2, Snord58b, Bnipl, Trim55, Btbd35f27, Dars1, Mir143, Garin5b, Bdh2, Prp2, Anapc4, Lsm10, Csmd2, Adam26b, Gja6, Proc, Aplnr, Smgc, Kcnk16, Or1e1f, Ppp1r27, Or13a21,
Rnf19a, Cr1l, Cul4b, Ccer1, Or10a4, Slu7, DUSP13, Lef1, Arsi, Lcn3, Dapk2, Trim37, Adamtsl4, Carnmt1, Asic3, Plekhb2, Or5aq1, Caskin1, Fam243, Nqo1, Chchd6, Ankrd24, Crx, 2300009A05Rik, Rai2,
Atf4, 2900060B14Rik, Vwa2, Lmx1a, Pdk1, Mcam, Mir467d, Rbfox2, Prpf38b, Msrb3, Nectin3, Ifitm5, Nxpe4, Rhou, Rab2b, Bend4, Zfp971, Or6d15, Cdc123, S100a3, Bpnt1, Phf7, Dkk3, Ftsj1, Dgkb,
Krtdap, Lgals12, Or8b42, Trpa1, Nasp, Nab1, Hacd1, Btbd9, Gdf9, Obp2b, Gm829, Gm6642, Lrrc3, Atr, Zfp518b, Slc2a8, Art3, Triml1, Calhm4, Mark2, 9030619P08Rik, Or10j27, Sp7, Anxa7, Thbs4,
Apoc4, Wdr43, Cacna1f, Ldaf1, Zfp867, Shoc2, F7, Dnm1, Eid1, Hand2, Or4d1, Fnta, Pnma8b, Lrrc46, Rhox4d, Gm568, Myl6, Mycs, Cbx5, Emilin3, Axdnd1, Mtpn, Pop7, Atp6v1b1, BC061237,
Htr2a, Frmd6, Ehbp1l1, G2e3, Gpam, Mir216b, 6820408C15Rik, Lmtk3, Fam110b, Magee1, Spata7, Adora3, Uchl5, Cbx3, Mymx, Prl3d3, Cab39l, Tenm3, Glp1r, Shmt1, Gm839, AI317395, Gm15085, Gipc3, Cd300e,
Arhgef10, Defb36, Mir709, Grip2, Spcs2, Rusc2, Ltb4r2, Timm21, Pcdhb13, Itih3, Blmh, Vmn1r165, Clec2h, Fam50a, Rap1b, Serpinb13, Rac1, 4930529C04Rik, Mir465b-1, Npbwr1, Nedd4, Slc10a2, 2200002J24Rik, Tmem97, Gabrb3,
Rorb, Poll, Myl9, Frmd4a, Tctn2, Fcsk, Syt4, Mon1a, Cimip2b, Rhebl1, Dpys, Zfp423, Hnrnpr, Tex22, Col4a1, Med31, Thap12, Ccdc125, Drc10, Wnt5b, Cbln1, Lats2, Gm6034, Sh3gl2, Zpld1,
Kifbp, Or4b1b, Akt1s1, Atp6v0a2, Gm10404, Vps33a, Fam234a, Smox, Crtac1, Tspear, Angptl4, Or4f14b, Amotl2, E030047D23Rik, Zfp322a, Nfe2, Hnrnpa0, Zfp184, Or52s6, 4930567H17Rik, Tubb4b, Hnf4aos, Adgrv1, Flg2, Tmeff2,
Ppfia2, Megf10, Rnf224, Prcc, Dcaf8, Hhatl, Adnp2, Reg3b, Hes6, Kif9, Fa2h, Faah, Usp53, Smarca2, Asprv1, Gm10413, Enoph1, Tbc1d13, Or5b94, Itih5, Clpsl2, C130073F10Rik, Pigo, Clcn4, Rab11fip1, Krt20,
Kitl, Gm10046, Usp38, Rps6ka6, Pcdha4b, Myrfl, Or2ag1b, 3110082J24Rik, Htr1f, Jmy, Wnt9b, Or4c58, Ccdc198, Vmn1r209, Fzd9, Spag8, Or5m10b, Arx, Zscan12, Tmc2, Actl9, Or8j3b, Mbd3l2, Mir679, Ms4a3,
Iqschfp, Ugt2a2, Tpbgl, 2900097C17RIK, Iqsec3, 4921509C19Rik, Omg, Igfbpl1, Eci1, Tchh, Styk1, Klhl35, Or4f7, AIM1, Ranbp17, Pramel15, Cyp8b1, Cma2, Map3k20, B230354K17Rik, Krt42, Klra20, Vipr1, Pou4f2, Ivns1abp,
Gm11545, Ifnab, Rbsn, 1110032F04Rik, Pdzd9, Ppif, Dlgap3, Cradd, Entpd3, Dnajc30, Dact1, Klk9, Sox2, Taf8, Pth2r, Gpatch2l, Krtap3-1, Dhrs7, Palld, Foxo6, 4933430I17Rik, Glt6d2, Lrtm2, Fgf12, Cntnap5c,
Or51a10, Tmco5a, Khdc1a, 9330133O14Rik, Fbxo3, Lpl, Snrpa, Tcstv1a, Kidins220, Hagh, Fkbp7, Prok1, Trpc1, Mtch1, Mirlet7a-2, Rpl10l, Cdsn, Cmtm1, Tusc1, Dagla, Cypt12, Rnf183, Sft2d2, BC023829, Morn1,
St3gal1, Pomgnt2, Mir362, Ninl, Gm9292, Slc22a7, Ino80e, Vmn1r179, Btbd1, Aldh1b1, Sun5, Sar1b, Tmtc3, 4930522H14Rik, Timm8a1, Cdkl2, Tgm4, Wbp1, Celsr2, 1700022A21Rik, Ccdc42, Fmo4, Golga4, Or5g25, Spem1,
Or14c45, Cercam, Slc25a27, Dbil5, Kif5a, Tmem174, Ppat, Creb3l4, Or51f23, Jph1, Ribc2, Prr32, Rnf34, Nacc2, Wdr31, Maco1, Stx18, Or1e33, Vmn1r82, Cmpk1, Nrxn1, Arfip1, Tmem176b, Cfap70, Myo1d,
Cbfa2t3, Ppp1r8, Thrap3, Mpzl1, Cimap1c, Mrps27, Ntn3, Slc17a3, Nlrp14, Or5t16, Rbl2, Trim38, Spmip10, Speer3, Ttll1, Usp44, Tanc1, Mrpl46, Or12d13, Chrna2, Or1f19, Ccdc157, Slc25a34, Gpx7, Gpx6, Metap1,
Prtg, Zfp358, Cdh7, Phc1, B3gat1, BC106179, Ache, Col25a1, Thoc1, BC089491, Clasp1, Pdcd10, Agl, Inava, Or5p54, Thsd7a, Mir376c, Gss, Grin2d, Xkrx, Abcb8, LOC380994, Spaca7b, Chp1, Fzd10,
Nps, Tmem254, Med11, Or8g54, Tssk6, Cdc50b, Fgf20, Sycn, Nog, Cndp2, Capn10, Mepce, Ccdc85b, Mmp17, Or5d40, Hnf1a, Cldn34b2, H2ac8, Mtx3, Acsbg2, Arl14ep, Dctn2, Podxl2, Tbx2, Egfl7,
Dpysl4, Tbc1d25, Gad2, Wfdc18, Tmprss2, Pcdhb15, Eri3, Gm10655, Slc8a2, Depdc7, Vmn1r80, Or11l3, Sec22b, Arfrp1, Dus3l, Ark2n, Gucy2e, Mcfd2, Septin2, Aatk, Msto1, Mmp15, Or4a74, Magohb, Serpina3b,
Mir196b, Or6c216, Gm1971, Cda, Atp6ap1l, Angel2, Zfp12, Mir135a-2, Fam228a, Actl7a, Or9s15, Adgra1, Mrgprb5, 4933416I08Rik, Hmgb1, Morrbid, Stambp, Uros, Wbp2, 4930474M22Rik, 1810009A15Rik, Bcam, Hoxa3, Fbxl22, Eif4e,
Onecut1, Mpped1, Cd46, Plpp4, Scn8a, Ces1d, Plekha7, Cyct, Slc9a6, Lypd4, Clec12b, Rsrc1, Kcnd2, Ubxn8, Prg4, Sh3bgrl, Or4d11, S100a9, Pyroxd1, Eif5b, Dnase2b, Fbxl5, Sestd1, Zfp326, Lrp4,
1500035N22Rik, Ubl4b, Phc3, Krtap4-6, Tmem168, Chgb, Vmn2r27, Smyd2, Dmrt3, Clcn1, Rpl7a, Vmn1r215, Srek1, Slc35a3, Dazap2, Hapln4, Ppfia4, Sult1c1, Evpl, Traf3ip2, Zc4h2, Zfp704, Gpalpp1, Dynlt2a2, Morn3,
Oas1f, Nrg3, Crispld1, Rptn, Ppp2r5a, Treml1, Mrps7, Wnt3a, B3gnt4, Syngap1, Lancl2, Ttbk1, Vmn1r-ps103, Scrt1, Dlg2, Or5k8, AF067063, Prkar1a, Vmn2r118, Pcx, Wwc2, Syncrip, Slc25a44, Prr18, 4930503B20Rik,
Sptb, Gm10790, Extl3, Zfp629, Gm19924, Anp32-ps, Ciroz, Filip1, Mir450-2, Vmn2r65, Hmcn1, Sash1, Catip, Snrk, Tenm2, Gsta5, Nin, Gm9519, Magea3, Nlgn1, Pdcd11, Drc2, Col6a4, Wmp, Srcin1,
Opalin, Rbfa, Tas2r139, 2210418O10Rik, Prss27, F830212C03Rik, PIH1D3, Narf, Or13l2, Glrx2, Pafah2, Mrps15, Taf3, Clic6, Gm9932, Rbbp5, Epn2, Pde2a, Taf1b, St18, Epha1, Hmgb2, Spata33, Gpc1, Zfp957,
Herpud2, Rdm1, Pcgf3, Mir93, Pdik1l, Med16, Spmip2, Spout1, Gimap1, AI314976, Map9, Ccdc38, Mos, Ndst1, Commd8, Or8g20, 1700001O22Rik, Duoxa1, Cldn34b4, Six5, Or1j19, Or2g25, Hsd3b5, Fmr1os, Sat2,
Vmn1r72, Lancl3, Mafg, Bglap2, Rwdd3, Usp22, Strbp, Cpvl, Serpinf2, Gpatch3, Or5bh3, C1qtnf9, Slc6a16, Celf1, Golga2, Ct55, Smpd3, Atg14, Ccdc85c, Adcy1, Cxcl1, Pramel13, Nags, Or5w22, Abcg4,
Ccdc175, Cyp2c50, Brinp3, Hs1bp3, Ccdc27, Vmn1r158, Wdr64, Pkm, Ccdc24, Sh3rf3, Slc22a6, Dnajc18, Or8k38, Gm13498, Scgb2b27, Mtmr10, Slc25a25, Slc16a1, Aoc1l2, Or4a81, Rad51b, BC117090, Fas, Slc28a1, Shc1,
Klhl21, Mrps12, Vmn1r203, Pspc1, AU040320, Ocm, Parp2, Mir125a, Camk2n2, Or8c15, C1s2, Cdkn2aip, MLL2, Eif1ad7, E4f1, Glod5, Ptprs, Igsf9b, Pdlim2, Or7g33, Dip2c, Fsd1, AU021092, Uroc1, Kcna7,
Otp, Htra3, Aprt, Cyc1, Pygb, Gm14295, Guf1, Zfp239, Nol3, Arc, Tfdp2, Wbp2nl, Pus7, Dusp15, Rsf1, Adrb2, Gm11437, Prrc1, Vgf, Adamtsl1, Igf2bp1, Vmn2r129, Klc3, Sparcl1, Angpt2, Bcl2l12,
Rint1, Nek11, Ppp1r9b, Vmn1r194, Or10v5, Oma1, Nfxl1, Idh1, Gm9962, Vmn2r66, Or5al5, Ddx51, Rbp3, F2r, Mgat4d, Rpl10, Mypop, Phax, Or2ag18, Hsd3b7, Prokr2, Tmem119, Ppp2r2b, Kif7, Cdk15,
Tmsb10, Cep290, Gm10644, Ceacam20, Pabpc2, H3f3b, Ccl26, Or2d3b, Arl2bp, Txndc5, Csnk1g3, Zg16, Riok1, Snora30, Sdhaf2, Zfp663, Pdzph1, Uba1, Or7g31, Sirt5, Bnc1, Pax7, Adgb, Gcsh, Neurog1,
Spp2, Prss52, Col14a1, Rps2, Wdr27, A930018P22Rik, Palm, Sp8, Tmem43, Sirt4, Txndc8, Vmn1r74, Spock3, Il22b, Nck1, Or5b95, Card19, Spdef, Naga, Zfp568, Strn3, Psmc3ip, Defb23, Zfp667, Ppp2r5c,
Fbxl15, Lrit2, Tm6sf1, Alox8, 9430025C20Rik, Cry1, Casp14, Kcnk10, Lmx1b, Crisp2, Ift80, Thsd4, Sh3yl1, Galnt2, Sh3pxd2a, Uts2b, Dcbld2, Zfp459, Adamts5, Cdhr3, Abi1, Pkdrej, Ndufab1, Slc35b3, Epor,
Jph2, Or51l14, Gm7854, Zfp414, Insig2, Ttll6, Crygf, Trmt112, BC027072, Zfp473, Htr1b, Shisa7, Nkx2-5, Mvk, Gm10375, Mro, Abcc2, Mfsd11, Or2ag12, Zic1, Or4a76, Asb17, Vsx1, Cisd2, Or51ac3,
Epb41l1, Nbl1, Nip7, Arhgap33, Pdzk1, Haghl, Or13c7c, BC005764, Prps1l1, 3830408C21Rik, Gm7337, Vbp1, Cers4, Rreb1, Adamts17, Pkp3, Scn3b, Pip5k1a, Kdm4c, Fpr-rs4, C1ql2, Pbsn, Hexd, Mpl, Stk32b, Tlcd2,
Gm3685, Lrit3, Eif3j2, Oprm1, Rnase10, Heatr3, Kctd12b, Gm41, Med17, Alx3, Caln1, Dok7, Uggt2, Oxct1, Vmn1r201, Anxa2, Snord16a, Atp6v1f, Armc8, Tinagl1, Vps50, Cma1, Smndc1, Grb10, Rab9b,
Gm7168, Rnf208, Smtn, Rbm48, Ldc1, Uvrag, Or10a3, Ctcfl, Mir710, Gna14, Efhb, Safb, Stk36, Catsperq, Entpd2, Crym, Spon1, Or2n1, Trim45, Lce6a, Paics, Fryl, Or2ak6, C77370, Ss18,
Lyar, Gpr37l1, A630038E17Rik, Mpp7, Rnf17, Fermt2, Spata6l, Trpm4, Syt6, Rnf207, Uspl1, Gmnn, Grik2, Ccdc77, NAT6, Usp51, Or5m8, Slc25a29, Mrpl47, Rftn2, Nlrp9b, Slc38a7, Defb39, Btbd10, Or51f1,
Lrrc30, Ankrd45, Rtca, Cyp11b2, Cfap100, Trmt9b, Retsat, Gm815, Coro2b, Cdk5rap3, Nop2, Or8b49, Mir676, Rdh10, Igsf1, Gata5, Sephs2, Scrib, Tbc1d32, Timm13, Cggbp1, Cc2d2b, Snx13, Gpt2, Ythdc2,
Ppp1r3e, Rpl14, Mlana, Macroh2a3, Nwd2os, Cnfn, Wnt9a, Or10j2, Skap2, Zfyve27, Fxn, Fbp2, Taok2, Or5d44, 4921511C20Rik, Itga7, Fndc1, Klhl33, Anxa11, 1700012A03Rik, B630019K06Rik, Ahnak, Erich4, Or4c11c, Hyal2,
Ralgapb, LTO1, Notch4, Shisal1, Cwf19l1, Pcdhb9, Itsn1, Ccno, LOC100502924, Ftdc1, St3gal2, Psd3, AI593442, LOC636187, Tsacc, Rdh13, Il13, Ankle2, Ablim2, Men1, Dlk2, Or52e5, Art5, Gata3, Pramel17,
Lct, Cdh19, 1700128F08Rik, Or10ak14, Mug2, Tns1, Omd, Hoxb1, Pwwp2b, Phpt1, Nppc, Pfdn1, Glt8d1, Morf4l1, Defb21, Tbc1d16, 4930465K10Rik, Or7e176, Or13a1, Or7c74, Hnrnpu, D630029K05Rik, Spaca3, Mir207, Mir138-1,
Slc4a8, Vmn1r81, Shank2, Hibch, Zbtb45, Trp73, Wscd1, Epb42, 4930517N10Rik, Nyap1, Stox1, Vmn2r81, Cirbp, Or1e16, 9630028B13Rik, Slc12a4, Fgf16, Vmn2r28, Myo16, Myadml2, 4921524J17Rik, Pex11g, Ces2b, Pde3a, Naip1,
Or9s27, Aifm3, Rtp2, Prl4a1, Cpt1c, Klhdc1, Dnm3, Dusp8, Slc18a2, Ceacam13, Lyplal1, Pdap1, Enc1, Slc7a6os, Cfap119, Dhx38, Thumpd1, Pard6b, Hecw1, Nxph1, Vmn1r41, Rnd1, Snrpc, Mir376a, Nmbr,
Kng2, Ermard, Prr29, Nek10, Tulp3, Ssbp3, U90926, Ak9, Ndufb5, Gpr143, Tas2r113, Sncaip, Fbxo42, Pkd2l1, Saa2, Tnnt2, Nicn1, Nfkbil1, Kctd2, Pdlim1, Gabrg2, Olfr900, Pms2, Ddo, Or2a56,
4933427E11Rik, BC022960, Ugt2b38, Mrgprb2, Krt32, Kcnk1, Vmn2r83, Lce1k, Kif26a, Pbp2, Rad1, Riox1, Olig1, Tas2r104, Tubb6, Oxgr1, Foxb2, Slc8a3, Colq, Xirp1, Ube2v1, Vstm2l, Zfp74, Obox7, Tent5d,
Cpne9, Mir297-1, Coq8a, Memo1, Akr1c20, Fam184a, Or5be3, Slc29a4, Krtap4-16, Rae1, Hpca, Ppp3r2, Tfap2c, Defb10, Wnt11, Dlx6, Tsen15, Cacul1, Acp1, Tex44, Zfp251, Plac9, Mapk8ip3, Pdgfb, Saxo5,
Scpep1, Gpatch2, Tsr2, Ivd, Islr2, Col6a5, Slitrk1, Ankrd61, Or10a3n, Mbd3, Gjb2, Foxc1, RBMY1A1, Hspa13, Eid3, Tbc1d24, Itpripl2, Dpysl3, Prss29, Slc6a3, Irs4, F630201L12Rik, Usf1, Slc60a2-ps1, Pmfbp1,
Or14j7, Or10g9, Anp32b, Cbx1, Marcksl1, Or5d39, Vmn2r79, Cyp1b1, Ppm1n, Angptl7, Or56b1b, Csde1, Kcnc1, Rap2b, Or5b96, Lmnb2, Zfp606, Ddx49, Glud1, Pcdh17, Ntsr1, D330041H03Rik, Ykt6, Frey1, Dact3,
G3bp2, Or5h22, Zfp248, Medag, Gja1, Kir3dl1, Fam221b, Skint10, Pomgnt1, Ndufs1, Sema6a, Pced1b, Or5t5, Sh2d6, Smarce1, Or2y1f, Msgn1, Slc16a13, H2ac1, Mir135a-1, Lyzl4, Lgi4, Arf2, Spdye4b, Tcf23,
Or4b13, Clptm1l, Akr1c18, Slit3, Alkal2, Pdyn, Fbxw18, Rlbp1, Hebp1, Crb3, Dcpp3, Foxa2, Polr3c, Impdh2, AI597479, Vmn2r1, Slc22a14, Lhfpl5, Nr1h3, Arb2a, 1700020L24Rik, E330037G11Rik, Il36a, Ercc5, Klk12,
Ect2l, Retreg1, Bahd1, Tprg1, Armc1, Or14j6, Knop1, Sval2, Cst9, 1700003E16Rik, Grid2ip, Ftdc2, Ccdc22, Gabpa, Lratd1, Gm2192, Zdhhc12, Hspb2, Eif2a, Mterf1a, Ncam2, Upf1, Erc2, Ttc24, Or4c105,
Cltrn, Dpp6, Plcb1, 2810025M15Rik, Ppp1cb, Unc13a, Defb20, Cst11, Clmn, Cryba1, Mdga1, Anxa13, Paip1, Dennd2b, Fmnl3, Adamts19, Sval3, Mid1ip1, Prkag3, Rps26, Jag1, Gpr139, Or2ag15, Angptl8, Tecpr1,
Atp6ap1, Or5b109, Dand5, Mbd2, Eef1a1, Efhc1, Apon, Phactr1, Nepn, Vash2, Rpl24, Defb3, Cnot12, Mettl6, Aldh1a2, Slit1, Padi4, Or5ar1, Mapkbp1, Gm6020, Lrrc58, Adh7, Zfp60, Liph, Plg,
Zcwpw1, Inpp4a, Lysmd4, Oxr1, Mir201, Sf3b4, Insm1, Bphl, Loxl1, Or2ad1, Mgat4c, TMEM28, Akap14, Lzts3, Dnajc11, Mpdz, Rnaseh2b, Neurl1a, Atp6v1c2, Cdh12, Prr5l, Scn11a, Oit3, Coq10a, Hpcal4,
Aass, Loricrin, C87414, Dars2, Sh2d7, Zfp408, Or13g1, Rbp7, Jakmip3, Nrbp1, Or5b123, Amtn, Six6, Col5a1, Lrrc24, Galnt13, Cst6, Xkr5, Gm10421, Spats2l, Doc2b, Sfxn3, Pgr, Or52k2, Ssna1, Mug1,
Trhr2, Tsnaxip1, Gm4567, Taar7f, Aga, Trappc3, Lce1e, Pde1c, Cptp, Sel1l2, Or2h2, Gm4925, Cldn34c1, Vmn2r110, Adra1d, Mdh2, Or5af2, Tmem132c, Wnt8a, Tgm7, Mblac2, Ywhah, Fshr, Serpinb3a, F630010C12Rik,
Izumo2, Lhx3, Stxbp6, Trappc13, Tax1bp1, 4930480E11Rik, Pepf, Slc43a1, Fam171a2, Hmbox1, Epb41l3, Gm13749, Lrp12, Psors1c2, Zbtb7b, Spata19, Trim40, Gm6607, Steep1, Jkampl, Inppl1, Trappc8, Pcdh12, Lmo1, Ptgfr,
Cass4, Wdr13, Gm13271, Cnih3, Inka2, Mecom, Clcc1, Or4c115, Glp2r, Tspoap1, Fgf10, Actl6b, AU022252, Sntg1, Ccn5, Ttll8, Tas2r107, Wfdc13, Taf7l, Slc25a31, Pik3cb, Ss18l2, Vps18, Or2g7, Tspyl1,
Aggf1, Khnyn, Usp49, Rce1, Pycr3, Adam26a, Nherf4, Mycbpap, BC048644, Dusp9, Or4c117, Trim42, Pxylp1, Hnrnpd, Psmc2, Arg1, Foxn4, Cdkal1, E330034G19Rik, Or2a57, Ifitm3, Fancd2, Coq7, Or6c202, Wfdc15b,
2310079G19Rik, Ece1, Mir331, Insr, Hoxb4, Ifna14, Or1n1, Bend3, Lipt1, Gstm1, B230319C09Rik, Lypd5, Adprhl1, Vill, Bpifa5, Slc6a21, Slc34a3, Cited4, Ruvbl2, 4930560O18Rik, Vmn1r181, Lipe, Akap6, Kng1, Sqle,
Vmn2r77, Dimt1, AY512931, Fads6, Pea15b-ps, Krt90, Rp1l1, 1700006J14Rik, Prdm6, Gm4701, Ptprm, Nap1l3, Nlrp2, Parva, Utrn, Safb2, Cym, Zc3h13, Alox5ap, Pcca, Evi5l, Tsc22d1, Spats2, Szrd1, Tas2r116,
Dctn1, Rhcg, Tas2r140, S100g, Or2a5, C5ar1, Zim3, Gskip, Dvl2, BC030476, Asxl3, Serf2, Glra4, Pih1d1, Mpp4, Hdhd2, Or8g52, Cnr2, Apod, Tex24, Cracdl, Cacng2, 9130230L23Rik, Or13a17, Gzmn,
Zscan22, Cyp2c55, Krtap19-9b, Or56b34, 5730507C01Rik, Spice1, Yif1b, Frmd5, Uqcrfs1, Asns, Gm8675, Adgra3, Ap3s2, Dnai2, Sertad1, Antkmt, A730018C14Rik, Gm1322, Slc4a1, Ptchd4, Slc34a1, Lipk, Foxh1, Rgs2, Gm10701,
Rhox8, Crnn, Tpst2, Pnn, Bsn, Tas2r134, Atp4a, Or52a24, 4921536K21Rik, Papln, H2bc26, Zfp229, Or8g26, Cyb5d2, Skida1, Il19, Or52e2, Preb, Stk32a, Vmn2r115, Ptk7, Vmn2r22, Vmn1r85, Zfp941, Plac1,
R3hdml, Slco6b1, Rtl9, Lactbl1, Zfp558, Ecsit, Tmprss3, Zfp706, Slc25a48, Hoxd11, Kash5, Myo15a, LOC100040911, Prodh2, Mir183, Fgf21, Cd300lg, Vmn2r17, Dip2b, Stk11ip, Slc5a11, Or1i2, Reln, Myocos, Aire,
Vmn1r32, Cyp2d13, Abhd14a, Smu1, Endov, Or52z12, Mark1, Pygl, Or2g1, Or5b102, Slc25a41, Or51a5, Marveld1, Krt23, Mir30c-1, Mrpl38, Klhl5, Gm4971, Bnip2, Ripply1, Cplane2, A1cf, Fmr1nb, Maml1, Nedd1,
Gm14379, Syndig1l, Siglecl1, Tmcc3, Pcdh8, Itpr1, Vmn2r76, Aptx, 4933427I18Rik, Stard9, Galnt18, Or56a5, Cckbr, Fsip2, Polr1d, Tmem44, Rpl8, Galnt9, Mrpl45, BC026585, Prmt1, Brsk1, Gm9917, Pde6a, Rps11,
Msh2, Gm1549, 2010204K13Rik, 2210409E12Rik, Or6c76, Fndc3c1, Slc35b2, Cbx8, Anapc1, Borcs5, Apob, Vmn1r192, Lilra5, Lypd8, Cbln2, Rnf112, Hrh3, Fsd1l, Vps4b, Kank3, Cilp2, Fbxw7, Nolc1, Ephx3, Adgrg4,
Adh5, Wdr12, TAZ, Arhgap23, Or4g7, 1700025G04Rik, Acsm5, Rmdn2, Klk1b5, Fbxo21, Ankzf1, Mir199b, Grip1, Tlx3, Trmt11, Flii, Fat2, Cbfa2t2, 1700113H08Rik, Dipk2b, Tmem98, Sephs1, Ubxn6, Padi6, Yars1,
Pagr1a, Sim1, 2410002F23Rik, Akr1c12, Mfap4, Fgf17, Rcn1, Kbtbd4, Scg2, Eda, OLFR43, Rpgr, Ddx20, Krtap11-1
